Gene set: CP21R7_NCI-H1792
Species: Homo sapiens
Database: Harmonizome dataset Tahoe Therapeutics Tahoe 100M Perturbation Atlas
Description: CP21R7 perturbation in NCI-H1792 cell line (Tahoe Therapeutics)
Set type: drug perturbation
Association: gene-drug perturbation associations by differential expression of gene following drug perturbation
Measurement: gene expression by RNA-seq

Increased expression (100):
HMGA2, HIVEP2, AADAC, FAM20C, VEGFA, IGFBP3, SDK1, CDH13, INTS6, AKAP12, IFI44L, PKM, GLCCI1, SIPA1L1, MYC, ABTB2, MAML3, NHS, MAGI2, TGFB1, ZSWIM6, ITPR1, PHLDA1, SEPTIN9, GALNT18,
SLC4A7, HSP90AA1, MAP4K4, ASPH, EFCAB13, NRG1, PMEPA1, PDLIM5, EIF2AK2, AGAP1, MTSS1, SAMD9, MT2A, SLIT2, AVIL, WLS, NLK, EGFR, PLOD2, ERRFI1, FBN1, MSRB3, CAMK1D, TGM2, LOXL2,
ATF7, ITGA2, SHISA5, APLP2, PRG2, MX1, NTN4, LDHA, PPP1R15A, PTPRB, ADAMTS14, NAV1, MYO10, LRMDA, RNF213, PPFIBP1, RPS3, ALCAM, RPL3, VMP1, HDAC9, ANXA10, NOTCH2, FLRT2, BIRC3,
SRRM2, GFPT2, RCOR1, HSPA8, ATXN1, ZMIZ1, ANTXR2, SP100, LOC102724023, NCOR2, GLIS3, R3HDM2, RIGI, HIPK2, ICAM1, IFI6, LAMC1, GREB1L, PRH1, ZFYVE16, ASCC3, KSR1, ERN1, EFNA5, ANGPTL4

Decreased expression (100):
- NAMPT (nicotinamide phosphoribosyltransferase)
- GAPDH (glyceraldehyde-3-phosphate dehydrogenase)
- TMSB10 (thymosin beta 10)
- HSPA5 (heat shock protein family A (Hsp70) member 5)
- RBM39 (RNA binding motif protein 39)
- RAB1A (RAB1A, member RAS oncogene family)
- CD55 (CD55 molecule (Cromer blood group))
- ELL2 (elongation factor for RNA polymerase II 2)
- VIM (vimentin)
- HIF1A (hypoxia inducible factor 1 subunit alpha)
- OSMR (oncostatin M receptor)
- CD44 (CD44 molecule (IN blood group))
- GOLGA4 (golgin A4)
- NPC1 (NPC intracellular cholesterol transporter 1)
- ZMYND8 (zinc finger MYND-type containing 8)
- KDM2A (lysine demethylase 2A)
- PTMA (prothymosin alpha)
- KDM3A (lysine demethylase 3A)
- FNDC3B (fibronectin type III domain containing 3B)
- IER3 (immediate early response 3)
- ABCA1 (ATP binding cassette subfamily A member 1)
- HSP90B1 (heat shock protein 90 beta family member 1)
- RICTOR (RPTOR independent companion of MTOR complex 2)
- SPRED2 (sprouty related EVH1 domain containing 2)
- PTPN12 (protein tyrosine phosphatase non-receptor type 12)
- PDE4D (phosphodiesterase 4D)
- OGA (O-GlcNAcase)
- IQGAP1 (IQ motif containing GTPase activating protein 1)
- USP34 (ubiquitin specific peptidase 34)
- RAB27B (RAB27B, member RAS oncogene family)
- S100A6 (S100 calcium binding protein A6)
- TM4SF1 (transmembrane 4 L six family member 1)
- FAM13A (family with sequence similarity 13 member A)
- RPS21 (ribosomal protein S21)
- ZEB2 (zinc finger E-box binding homeobox 2)
- CTNND1 (catenin delta 1)
- TRIO (trio Rho guanine nucleotide exchange factor)
- CNOT2 (CCR4-NOT transcription complex subunit 2)
- LRRFIP1 (LRR binding FLII interacting protein 1)
- ATP13A3 (ATPase 13A3)
- NF1 (neurofibromin 1)
- SPAG9 (sperm associated antigen 9)
- FTL (ferritin light chain)
- MAP3K2 (mitogen-activated protein kinase kinase kinase 2)
- TFPI2 (tissue factor pathway inhibitor 2)
- TPT1 (tumor protein, translationally-controlled 1)
- ITGB1 (integrin subunit beta 1)
- ESYT2 (extended synaptotagmin 2)
- EIF1 (eukaryotic translation initiation factor 1)
- LMAN1 (lectin, mannose binding 1)
- KMT2C (lysine methyltransferase 2C)
- USP3 (ubiquitin specific peptidase 3)
- NPEPPS (aminopeptidase puromycin sensitive)
- WSB1 (WD repeat and SOCS box containing 1)
- UBR5 (ubiquitin protein ligase E3 component n-recognin 5)
- SBF2 (SET binding factor 2)
- GPC6 (glypican 6)
- GCC2 (GRIP and coiled-coil domain containing 2)
- JMJD1C (jumonji domain containing 1C)
- RPS6KA3 (ribosomal protein S6 kinase A3)
- BIRC6 (baculoviral IAP repeat containing 6)
- UBC (ubiquitin C)
- TAS2R14 (taste 2 receptor member 14)
- PIK3C2A (phosphatidylinositol-4-phosphate 3-kinase catalytic subunit type 2 alpha)
- PRRC2C (proline rich coiled-coil 2C)
- TMSB4X (thymosin beta 4 X-linked)
- SOD2 (superoxide dismutase 2)
- UBA6 (ubiquitin like modifier activating enzyme 6)
- RAB5A (RAB5A, member RAS oncogene family)
- RB1CC1 (RB1 inducible coiled-coil 1)
- NCOA7 (nuclear receptor coactivator 7)
- CALU (calumenin)
- SEC31A (SEC31 homolog A, COPII component)
- GLG1 (golgi glycoprotein 1)
- TXNRD1 (thioredoxin reductase 1)
- CANX (calnexin)
- KPNB1 (karyopherin subunit beta 1)
- WDR45B (WD repeat domain 45B)
- SETD5 (SET domain containing 5)
- SRP54 (signal recognition particle 54)
- RPL34 (ribosomal protein L34)
- S100A10 (S100 calcium binding protein A10)
- PTPRR (protein tyrosine phosphatase receptor type R)
- ACBD3 (acyl-CoA binding domain containing 3)
- TMEM263 (transmembrane protein 263)
- RNF149 (ring finger protein 149)
- PABPC1 (poly(A) binding protein cytoplasmic 1)
- DLG1 (discs large MAGUK scaffold protein 1)
- SNX9 (sorting nexin 9)
- MON2 (MON2 regulator of endosome-to-Golgi trafficking)
- RAP1B (RAP1B, member of RAS oncogene family)
- TRPC4AP (transient receptor potential cation channel subfamily C member 4 associated protein)
- RPLP1 (ribosomal protein lateral stalk subunit P1)
- DPYSL3 (dihydropyrimidinase like 3)
- CD109 (CD109 molecule)
- FOXO3 (forkhead box O3)
- PTGS2 (prostaglandin-endoperoxide synthase 2)
- KANSL1 (KAT8 regulatory NSL complex subunit 1)
- MARCHF6 (membrane associated ring-CH-type finger 6)
- SYAP1 (synapse associated protein 1)
